CPC020 MCF7 6H-BRD-K79390395-10.0
Homo sapiens, Enrichr library LINCS L1000 Chem Pert

Set type: genes differentially expressed after treatment with a drug or compound
Resource: https://clue.io/

Up-regulated or higher (39):
BTF3P11, ZC3H7B, ERLIN1, ALDOB, PTK2B, B9D2, CPNE6, ATP11B, CDHR1, TLCD3A, HSPH1, APC2, TMEM258, MBNL2, AMZ2, RITA1, LYRM1, SH3BP5, GORASP2, MELK, ADAM10, EDEM3, NFIB, ARF6, CACFD1,
C5, ADRB3, PTMA, C11ORF48, LOXL1, CD40, ADH5, RASA1, SYNGR3, CYP2A7P1, PCLAF, CYP2J2, IGHM, SIRT3

Down-regulated or lower (32):
ABCC8 ABCE1 ABHD5 ADAMTS7 AFF1 AKAP13 ASMT CALU CDKN1A CEP57 CLDN18 COPS8 CTNNA1 DUSP7 ECPAS EXOSC4 FGFR3 GABRA4 IGF2R IL1R1 ITCH ITPR3 KIAA0319L LINC01565 NPAS2
PTPRA RABEPK TADA3 TDRD3 TP53BP1 YRDC ZNF451
